Set: Dopamine
Species: Homo sapiens
Database: Enrichr library LINCS L1000 Chem Pert Consensus Sigs
Set type: genes differentially expressed after treatment with a drug or compound
Resource: https://maayanlab.cloud/sigcom-lincs/#/Download

Up-regulated or higher (247):
A2M ABCA8 ACAT2 ACTA2 ADORA2B ALOX5 ALOX5AP ANAPC15 ANGPT1 ANOS1 ANXA1 ARHGDIB ARMCX2 ASPM ASS1 ATP1A2 ATP1B2 BBOX1 BCAT1 BMP4 BRIP1 BUB1 C3 CA2 CASP2
CAV1 CAV2 CD81 CDC20 CDO1 CENPF CFH CFI CHEK1 CHN1 CITED1 CLCA4 CORO1A CP CRABP1 CRABP2 CRYBG1 CSRP2 CTSG CX3CR1 CXCL14 CXCL8 DBI DHRS2 DKK1
DLD DLGAP5 DOK5 EDN3 EGR2 ELOVL2 FABP4 FABP5 FABP7 FAR2 FCGBP FGF1 FLT1 FMO2 FN1 FSTL1 FXYD5 FXYD6 G0S2 GAL GALNT6 GAP43 GJA1 GPM6B GPRC5A
GPX7 GSTK1 GSTP1 GTPBP8 GYG2 GYPC HEY1 HILPDA HMMR HOPX HSD11B1 HSDL2 ID3 IFITM1 IFITM2 IFITM3 IGFBP4 IGFBP6 IL1B INHBB ITGB2 JAKMIP2 KIF14 KIF15 KIF18A
KIF23 KLK10 KLK6 KRT1 KRT14 KRT17 KRT5 LAMA4 LAMP5 LAPTM5 LGALS3BP LMNB1 LPAR1 LPL LRP4 LTF LXN LY6D LYPD3 MAP1A MATN2 MKI67 MRPL39 MRPS16 MT1E
MT1HL1 MT1X MUC5B MYBPC1 NAMPT NEK2 NES NID2 NMB NME4 NMI NOTCH3 NRN1 NSG1 NTS NUP85 NXT2 OLFML2A OLFML3 OPHN1 OPN3 OXA1L OXTR PCDH8 PDLIM3
PHLDA1 PI3 PIK3R3 PIP PKIG PLAT PLP1 PMP2 PNMA2 PNMA8A PODXL POLE2 POLR3G POSTN PPARG PRDX2 PRKAR2B PRKD3 PTN PTPN7 PTPRZ1 PTTG1 PTX3 PUDP PUF60
PXDN PYCARD RAMP3 RARRES1 RASA1 RASGRP2 RBP1 RCAN1 RDX RGCC RGS4 RHOH RTN2 S100A7 S100A8 S100A9 S100B SALL2 SASH1 SCD5 SCEL SCRG1 SDC1 SEC14L1 SERPINB3
SERPINB9 SERPING1 SIRT3 SLC1A3 SLC2A10 SLC2A5 SLC35G2 SLC4A4 SLPI SORBS3 SOX10 SOX11 SPARC SPARCL1 SPINK5 SPRED2 SPRR1B SPRR3 SPRY4 SRGN SRPX2 SSR3 SUV39H1 TAGLN TCF7L1
TCTA TIAM1 TIMM9 TIMP4 TMEM131L TMEM176A TMEM176B TNFAIP6 TOP2A TPBG TRAPPC3 TRIB2 TRIM29 TRIP6 TTK TUBB2B TUBB3 UCHL1 UCP2 VSNL1 ZIC1 ZYX

Down-regulated or lower (248):
GASK1B, SAT1, RNF103, C5AR1, GSN, CDKN1A, CCL8, PRKACB, RAB32, GADD45G, ATP6AP1, NPL, DRAM1, ABCC5, ADAMDEC1, DDIT4, DVL1, FBN1, PDPK1, PTP4A1, MAOA, DLX2, FYB1, PDGFC, BCL11B,
CCL5, ROBO1, CXCL13, GPNMB, PNMA1, TSPAN4, FUCA1, MAGEA6, ATP2B1, TM9SF3, ASPN, PDE10A, ANXA13, GULP1, SMAD7, LTBP3, CARMIL1, GNG11, CHRD, ZEB2, MAFB, MAMLD1, C2, MYH11, VDR,
PBLD, SCML1, LTBR, ERBB4, COBLL1, IL7R, CPA3, SPINT2, BAD, APOA4, TLR4, TNFSF4, CD2, PRSS8, PLA2G7, TYMP, VAMP8, LPAR6, IRS2, HPN, TBC1D9, TGFBR2, ULK1, EMX2, AKR1C3,
SORBS2, CYTIP, RAB17, PRKCZ, GNA11, PLN, FBLN1, APOA1, PGC, CEACAM6, RPS4Y1, MYO6, SFRP4, CKB, LUM, PPP3CA, RORA, TMC5, APOB, PDGFRA, P4HTM, HSPA6, TSPYL5, PALM, DCLK1,
CPB1, CEP70, COMP, RHOB, HSD11B2, TCIM, CD69, CACNA1D, ATP1B3, EPCAM, SPINK1, FPR3, REG1A, CBX6, CLEC2B, DEFA4, STX3, STAP2, ALDH1A1, GALNT3, MAP7, F5, EPHX1, IRX5, PPP1R3C,
CDS1, SLC7A8, NINJ2, GZMK, COL7A1, CRLF1, FARP1, PLD3, PIK3R1, MYLIP, ODC1, PDE2A, JAG1, GNAS, PTGES, REPS2, TBL1X, MSLN, HTR2B, SVIL, CRYM, AKR7A3, ESR1, IL6ST, GLS,
GEM, SEMA3C, ST18, HNMT, FABP1, SLC44A4, ALDOB, ATF3, DKK3, TBX3, MYLK, PRSS21, LYST, CADM1, ZCCHC14, SERPINA1, GSTM3, KLHL21, RASA4, LDOC1, FLNB, NUPR1, AP1M2, SYNE1, NADK,
NXN, DNAJA3, LAPTM4B, BMP6, NDRG1, HMOX1, SLC3A1, STK26, PHF20, MED13L, ACOT9, PLXNB1, ARFGAP3, MN1, ITK, CALD1, ACP5, APOC3, RGS1, SOCS1, QPCT, G3BP2, ITPR3, KDM5D, CST3,
CRISP3, COL10A1, DACH1, ZDHHC11, DCN, EFNA1, RAMP1, P4HB, LGALS2, AMIGO2, NSMF, DNAJC12, CIAO3, PTGER4, ZBTB16, MYH9, RIPOR2, POLG2, CLDN1, MAGEA3, NFATC3, ESRP2, HOXC6, CLGN, FTH1,
NRGN, ABCC1, MYO5C, DEGS1, AMDHD2, SEPHS2, PCLO, SLC39A4, DNAJB1, MERTK, AXL, FGFR3, MAF, SDC4, TOX3, TXNIP, PDIA3, CPE, PXDC1, TOB1, AGR2, KCNS3, SPINK4
